# STIM1

Organism: Homo sapiens
Source: Harmonizome dataset LINCS L1000 CMAP CRISPR Knockout Consensus Signatures
Set type: gene perturbation
Association: gene-gene associations by differential expression of gene A following perturbation of gene B
Measurement: gene expression by L1000 assay

stromal interaction molecule 1. This gene encodes a type 1 transmembrane protein that mediates Ca2+ influx after depletion of intracellular Ca2+ stores by gating of store-operated Ca2+ influx channels (SOCs). It is one of several genes located in the imprinted gene domain of 11p15.5, an important tumor-suppressor gene region. Alterations in this region have been associated with the Beckwith-Wiedemann syndrome, Wilms tumor, rhabdomyosarcoma, adrenocrotical carcinoma, and lung, ovarian, and breast cancer. This gene may play a role in malignancies and disease that involve this region, as well as early hematopoiesis, by mediating attachment to stromal cells. Mutations in this gene are associated with fatal classic Kaposi sarcoma, immunodeficiency due to defects in store-operated calcium entry (SOCE) in fibroblasts, ectodermal dysplasia and tubular aggregate myopathy. This gene is oriented in a head-to-tail configuration with the ribonucleotide reductase 1 gene (RRM1), with the 3' end of this gene situated 1.6 kb from the 5' end of the RRM1 gene. Alternative splicing of this gene results in multiple transcript variants. [provided by RefSeq, May 2013] (NCBI Entrez Gene Database, 6786)

Increased expression (250):
PTK2, POLG2, ARID4A, MSLN, SPON1, ABLIM1, SELL, SNX10, S100A10, RGS5, GNAS, XIC, SPARC, ATF3, SORL1, TNFSF10, PITPNC1, C3, RETREG1, HOPX, SHTN1, GPR183, SAMD4A, ERAP2, AMDHD2,
NLGN4X, CX3CR1, AGTPBP1, ASCL1, AQP4, A2M, PDZD2, LGALS13, GPR65, CPVL, GALNT6, RNF130, PLP1, TCIM, PCSK1, VAPB, PODXL, IL32, PMP2, TM9SF3, LMCD1, TOX, ANOS1, TRIM36, DNAJC12,
IFI27, ABCA8, SERPINB9, TMOD1, PELI2, CHI3L2, TLCD3A, RAB20, ASRGL1, ARHGDIB, GPR171, KRT18, TAGLN2, CXCL10, SOX11, ABAT, CD53, MGST3, PSMB4, PBX1, FRY, GNA13, LAPTM5, GAB2, CLEC2B,
ITM2A, PUF60, WT1, FBLN5, PAK1, SYNGR3, TLR7, ARHGAP15, ARPC1B, RASSF2, GEMIN2, RET, FABP7, OCRL, P2RY14, CDH1, RNASET2, C1S, ETNPPL, GATA6, SAMHD1, RBPMS, GAP43, EPCAM, FCGBP,
TMEM176B, PLEKHB1, FBXO11, SOX17, TAF9B, ITK, ASPN, FYB1, NUDT21, PADI2, MGAT4A, PEG3, PLAAT3, OTULINL, IL6R, MUC16, LIPG, SCAMP1, TSPAN8, AMPH, MEX3D, ST6GAL1, QKI, NAE1, ENTPD1,
IL18R1, GIMAP4, LRP1B, NAP1L2, CCT5, SORD, GPR37, GIMAP6, NQO2, ANXA3, HSP90B1, FCGR2A, NPTX2, GNAQ, DTNA, RADX, BCHE, CFB, DDOST, NKX2-1, KRT7, LSM5, MS4A6A, TXK, SP110,
DIRAS3, TFAP2C, DENND3, SYCP2, PLGRKT, RTN1, FTO, CXADR, SHCBP1, ACSL6, DCHS1, CARHSP1, PNMA2, SEPTIN8, SAMSN1, EGR3, CFI, NPY1R, PDE3B, MTMR11, BCL6, SCGB2A2, CLEC2D, THBD, ADA,
RWDD2A, CDH5, MCL1, TRMT2B, PSMA7, TSC22D1, MS4A4A, CHEK1, CX3CL1, SCNN1A, MYOF, MEOX2, TPK1, OAS1, HSPB8, ARHGEF3, DIAPH2, HYOU1, BBOX1, VAMP5, SPATA6, ITGB2, PLCE1, PLAT, EDNRB,
LRRC17, HAUS4, NFIB, CCR7, AKR7A2, PRR5L, FZD3, ASH2L, CALCA, NME7, CNIH3, TENT5A, RNF144A, SOBP, APLNR, CD163, GBP2, CA2, TMED2, FAM107A, STK17A, PLSCR4, SPARCL1, DZANK1, ANKRD13C-DT,
STON1, CTSC, SMC1A, MAP3K7CL, IL1RAP, GPD2, IL13RA2, CRIP1, DENND5A, MGP, MT1M, IL33R, WWTR1, ARPC5, CADM1, RNF125, IRF8, CDH6, STK38L, ADAM28, SEMA4D, MEN1, PCSK5, LMO2, TCEAL2

Decreased expression (249):
GAPDH, RPS4Y1, GLOD4, CYP1B1, CA12, KDM5D, AKR1C3, MME, IPO13, S100A9, PERP, AKR1C2, EIF1AY, AKR1C1, ARHGEF12, KRT5, TMEM158, COL6A3, SLC38A1, CHST2, BASP1, KRT14, POU2AF1, PCDH9, S100A8,
APOD, GREM1, G0S2, FBLN1, VPREB3, DNMT3A, TPD52L1, BTG1, CD19, STC2, CRISP3, PPP3CA, GJA1, VEGFA, CSTA, SUPV3L1, DPEP1, DKK1, CDC42EP3, PPP1R3C, SPOCK1, NT5E, HBD, NDUFA6, GPNMB,
CFD, TPSAB1, ELANE, TGFB1, TRIM29, PFKL, TWIST1, CAMP, BICC1, AZU1, TIMP3, KRT23, USP7, CD40, PAX5, TIMM22, NEAT1, AKR1B1, CD38, ANPEP, PDGFC, RND3, IGFBP6, GTPBP1, FSCN1,
DDX3Y, GNG11, SMTN, MAGEA3, S100A2, STC1, TECR, DPYD, COMT, PLOD2, COCH, SDC2, ATP2A3, SEMA3C, SLC35D1, MZB1, IRS1, CEL, COL6A1, FHOD3, DEFA4, MICALL1, ADM, CIAO3, CDKN2A,
MOK, CRYM, PENK, LCN2, SNAI2, GADD45A, PRG2, INA, MED13, NPY, ROBO1, EIF3L, NOTCH1, BTF3P11, SMAD7, IL7R, PLPP3, CCL13, PRPF8, RBX1, ALOX5, HDDC2, EYA1, PCOLCE, SIGLEC15,
S100A12, EMP3, DDR2, GBE1, PIK3CA, TBC1D9, PEG10, S100P, DLX5, NAV3, HK2, CAV1, PLXNB2, MTCL1, SRGN, LTF, SLC7A1, MMP12, BRD4, GLS, UXT, CTSG, DYNLL1, COL6A2, BCL7A,
CKS2, KIAA0930, STK32B, ACO2, PCOLCE2, TSPO, MAPKBP1, WNT5B, SLIT2, CRYBG1, SERPINB2, CALB1, NFAT5, KRT6B, KMT2A, BRD1, CD79A, BPI, DUSP5, MIOS, PLA2G4A, CST4, PKP1, NEIL1, KRT17,
FST, ABCC1, FAM3C, PDLIM7, TMEM106B, CCNG2, ITGA5, PDGFRA, UBE2G1, KCNN1, FOXF2, MYB, COLEC12, PIGR, IFRD1, CCDC85B, TP63, PFKM, GULP1, THBS1, ZIC1, ZNF160, FOXD1, MSANTD2, PPP4R3A,
H2BC12, SLC4A2, YBX3, MAPK8IP3, RTN2, COMP, RRAGD, HSD17B2, TCF20, CLCN7, MTMR3, ADIRF, KDM3B, PRTN3, ATP8B1, SART1, ECM1, NUMA1, GGT1, CD177, DPYSL2, LYPD3, PYGM, DDAH1, GPX2,
STEAP3, PRKCSH, HIP1R, IL1R1, EIF6, NPM3, DSP, CDA, CYBA, CRIM1, SERPINE2, DDN, PILRB, IER5, ITPR3, ANO10, FBN2, ZBED1, UBB, RNF6, LOXL1, CD79B, FAM53B, SLCO4A1

Link: https://ncbi.nlm.nih.gov/gene/6786
